Set: CPC012 NEU 24H-t542500-10.0
Species: Homo sapiens
Database: Enrichr library LINCS L1000 Chem Pert
Set type: genes differentially expressed after treatment with a drug or compound
Resource: https://clue.io/

Up-regulated or higher (55):
ADAP1 ADCYAP1 ADRA1A AKAP13 AKT3 ANKRD12 APOA1 APOE ARHGEF2 ARID4B ARMC6 ARSD ATRX AURKA CACNB2 CACNG4 CAPZA2 CFH CHMP6 CNOT1 CTRB2 DDX27 DDX28 DNAJB2 DNASE2
EDA2R EI24 EP300 ERVMER34-1 FAM234B FBXW10B GNL3L GOLPH3 HLA-B HNRNPH2 HTR5A IFNA2 ITGB5 MVB12B MYO1F NTRK2 NUP214 P4HA2 PKP3 POLR2K PSMD10 RAB3GAP1 RAD50 RPL18 RUVBL1
SNHG20 STIMATE TBC1D1 TMEM177 ZWILCH

Down-regulated or lower (86):
AASDHPPT, ACTB, ADAM22, ADCY2, AICDA, ALDH18A1, AMIGO2, AP1S2, APEX1, APMAP, APOBEC3G, APOC1, APRT, ARHGAP33, ARL6IP4, ARPP19, ARRB2, ASPM, ATP2B2, ATP5MJ, ATP6V1C1, BAD, BLK, BMP4, CALM3,
CALY, CAMK2B, CBX8, CCDC81, CCNC, CCNL1, CD36, CDC14B, CDC27, CDHR1, CEP63, CHPF2, CHRNA5, CIB2, CIZ1, CLCA2, CNPY2, COA1, COMMD4, CPOX, CRISP3, CXCL9, CYP1A1, DLGAP1, ECE2,
EPHX2, EVL, EXT1, GFPT1, GP2, HCG4, HDGFL3, IGF1R, ISYNA1, KCNJ5, KRT12, LSR, MFNG, MYL9, OXA1L, POLR1HASP, PPIB, PPIC, PPID, PTPN13, RASGRP2, RPL39L, SEC22B, STAMBP, TMEM230,
TWF2, WASHC5, ZNF783, ZNF787, ZNF79, ZNF84, ZNHIT2, ZNHIT3, ZNHIT6, ZNRF4, ZP2
